Gene list: Enforcement Developmental Specificity Oct1 GSE85061 1
Species: Mus musculus
Database: Enrichr library RNAseq Automatic GEO Signatures Mouse
Study: GSE85061
Set type: genes differentially expressed between conditions of a GEO RNA-seq study

Up-regulated or higher (250):
1700013H16Rik, 1700030K09Rik, 4930447C04Rik, 5730455P16Rik, Abi2, Acly, Adprm, Aff4, Aftph, Ahsa2, Akap10, Akap12, Alg10, Ankrd13b, Ankrd40, Ap1b1, Ap2b1, Arhgap44, Arid4a, Arl4a, Armcx4, Ascc2, Ascc3, Bcap29, Becn1,
Brsk1, C1d, Calr3, Ccdc47, Ccdc88a, Cdhr1, Cep68, Cep95, Cep97, Cfap36, Chtf8, Clhc1, Clock, Cnih4, Coa3, Coasy, Cog1, Cpeb1, Cpt1a, Crabp2, Cwc25, Cyb5d1, Cyct, Cyfip2, Ddhd2,
Derl2, Dip2c, Dnd1, Dock4, Dok6, Dynll2, Eno3, Enox2, Fads1, Fam222b, Fam98a, Fbxw10, Fbxw11, Fktn, Fn3krp, Foxk2, Fsd1, Gabrb3, Gabrp, Galnt7, Get1, Gfpt2, Ggnbp2, Gm11427, Gm12276,
Gm15085, Gm15091, Gm8493, Gm9, Gp1ba, Gpatch8, Grb2, Grn, Guca1b, Has3, Heatr6, Herc2, Hgs, Hibch, Ift74, Irf2bp1, Jade2, Kank2, Kansl1, Kctd5, Kdm7a, Klhdc9, Ksr1, Lima1, Lmln,
Lnpep, Lpgat1, Lrrcc1, Magohb, Map7d3, Med1, Med13, Meioc, Mest, Mettl23, Mink1, Mocos, Morc2a, Mrpl10, Mrps23, Msantd3, Msi2, Mtif2, Mtnap1, Myo5a, Nbr1, Nectin3, Nfe2l1, Ninl, Nkiras2,
Nlk, Cnp, Nprl3, Nsrp1, Nsun3, Nt5c, Nxf3, Nxt2, Oas1a, Oas1g, Ogdh, Osgin2, Ott, Otud4, Ovca2, Pafah1b1, Pank3, Pank4, Papolg, Pbrm1, Pclo, Pcmtd1, Pdcl, Pex12, Pex13,
Phip, Pigs, Plcb4, Pnma2, Ppp1r10, Ppp1r26, Ppp3r1, Ppp4r3b, Prdx3, Prepl, Prorsd1, Prps2, Ptpn4, Ptrh2, Purb, Pus3, Qser1, Rabep1, Rad51d, Rara, Rars1, Relch, Rfx3, Rhbdd3, Rhot1,
Rnf135, Rnf145, Rnf170, Rpain, Rps6kb1, Rrm2b, Rtn4, Sanbr, Sar1b, Sertad2, Sfmbt1, Six1, Skil, Slc19a3, Slc25a11, Slc38a10, Slco5a1, Slfn3, Slu7, Smarcd2, Smarce1, Smg6, Smim8, Sohlh2, Spast,
Srp68, Ssh2, Stac2, Stk10, Stk31, Styx-ps, Synrg, Taok1, Tbc1d9, Tlcd1, Tle1, Tlk2, Tm9sf5, Tnip1, Tom1l1, Trappc2b, Trp53bp1, Ttc32, Ttc33, Tub, Tuba1a, Tuba3b, Tubd1, Uba6, Ube2d-ps,
Ube2g1, Ube3a, Ublcp1, Ubn2, Uchl1, Unc119, Usp13, Usp22, Vat1, Vcf1, Vps53, Zbtb26, Zbtb37, Zbtb40, Zfp24, Zfp280c, Zfp39, Zfp444, Zfp652, Zfp711, Zfp945, Zfr, Zfyve9, Zmym3, Zswim7

Down-regulated or lower (250):
Il6ra, Plekhg1, Cenatac, Gstm4, Lamc1, St14, Ppp1r14c, Clmp, Lrrc8d, Cmklr1, Slc8b1, Colgalt1, Pip4k2c, Gstm6, Zfp28, Iqgap2, Foxo6, Hmga2, H2-Ab1, Mtrnr2l7, Tnfaip6, Lzts1, Igf2bp2, Bcam, Tspan14,
Sema7a, Ankrd13a, Nkd2, Sh3d19, Acvr1b, Slc2a1, Spint1, Fam3c, Sox8, Ngf, Dpp4, Rbm20, Myo1e, Camk2a, Slc30a2, mt-Nd1, Cxcr4, Mid1, Ank3, Fads6, Gcnt4, Pdia5, Oser1, Fabp5, Sh3tc1,
Cspg4, mt-Co2, Ap1s3, Dqx1, A730049H05Rik, Ablim1, Ddx3y, Hs3st3b1, Amotl2, Zfand2a, Gjb5, Large2, Mapk13, Mpeg1, Psrc1, Ptp4a3, Kcnj15, Fmod, Niban1, Sdc4, Hmox1, Gm21742, Adrb2, Pid1, Slc13a5,
Acaa1b, Efna3, Gja4, Arhgap9, Plekhh1, Crtap, Jund, Arhgap17, Whamm, Parvb, Hmg20b, Crybg2, CAAA01147332.1, Slc52a3, Xlr5b, As3mt, Ceacam1, Entrep2, Ptbp3, Gm29216, Tbx20, Ap2a2, Sumo3, Dedd2, Prex1,
Homer2, Slc44a4, Gsto1, Tgm1, Usp46, Shox2, Slc44a1, Thbs2, Gstm1, Celf5, Ltk, Ctsc, Map3k5, Fos, Vstm5, GM10800, Clasrp, Atf3, Dpt, Grtp1, Bgn, Trp53i11, Ca5b, Inhbb, Bin2,
Shisa2, Tedc2, Grik3, Nos1, Abi3bp, Lrpap1, Chi3l1, Prl8a1, Mgst3, Dennd4c, Slc7a8, Jak3, Usf2, Frs3, Tnni1, Rab17, Gale, Clk3, Rab11fip1, Prelp, Ppp2r5a, Gprc5a, E2f8, Bcar3, Pde9a,
Abcd4, Wdr90, Cd9, Gpr4, Arhgap8, Tmem132c, Rassf7, Ankrd54, Tmem51, Magec2, Igsf3, Nrg2, Stx3, Armh4, Xlr4c, Pamr1, Hrc, Zfp536, Aplp2, Net1, Atp1b1, Rps6kb2, Susd2, Epas1, Ddb2,
Wwc2, Prss16, Dkk1, Acp3, Polh, Cdk2ap2, Klf11, Itga6, Caps2, Uap1l1, Cln8, Adamtsl5, Sh3rf2, Bst1, Gulo, Gstm2, Csrp2, Emc10, Hcn2, Sfxn1, Susd4, Pla2g15, Arrdc3, Pidd1, Abtb1,
Zfp185, Srpx2, Necap2, Eif2s3y, Igsf8, Clmn, Aprt, Nhsl3, Extl1, Nid2, Mgp, Chn2, Slco4a1, Lamc2, Glrx, Rhbdf2, Lrrc39, Nod2, Kcne4, Itga7, Plagl1, Egln3, Mef2d, Zdhhc3, Ttc9,
Fst, Uty, Dgka, Maff, Clk2, Susd1, Eeig1, Snx3, Erdr1x, Kifc3, Ptgfrn, Usp9y, Med12l, Smagp, Slc27a3, Nkx6-2, Lmo7, Slc52a2, Cmtm7, Ptpn3, Ppp1r15a, Synpo2l, Ing2, Apela, Mtss1
